Gene list: GSE149468 Fasting-8h Mm PosteriorSubcutWAT
Species: Homo sapiens
Database: Enrichr library Diabetes Perturbations GEO 2022
Study: GSE149468
Set type: genes differentially expressed in disease samples or models against controls
Resource: https://appyters.maayanlab.cloud/#/Gene_Expression_T2D_Signatures

Down-regulated or lower (215):
WNT9A, SUSD5, SMYD1, ACR, CASQ1, ARG1, PSAPL1, HS3ST4, CLCA2, AMPD1, RPL3L, NEXN, PRKAG3, PRR9, FREM1, WIPF3, SLC5A7, KLK14, ANGPTL4, MYOZ1, VGLL3, MYLK2, YIPF7, SLC38A3, MYOC,
OMP, LRRC30, NPR3, ABRA, P2RX1, MPP4, TNK1, MYBPH, EN1, SCN9A, DTNA, POF1B, KRT5, ACTC1, MYOD1, SLC9A2, JPH2, CNKSR1, MEST, ASB15, UGT1A8, SLC16A11, KCNJ12, TRANK1, WNK2,
MYBPC2, SEC14L5, JSRP1, CMTM5, GCGR, CYTL1, XIRP2, HRC, CPA2, ACTA1, EYA4, MYPN, PRR32, TRIM29, PPP1R3A, PGM5, MYL1, ZYG11A, KLF14, EEF1A2, KRT17, XIRP1, DHH, TRIM55, PLPP7,
CALB2, SFRP5, COL24A1, FOLH1, IFITM5, KRTDAP, TNNT3, OBP2B, RYR1, ALPK3, LRRC38, SLC6A7, DNAAF1, PVALB, NIPAL4, FAM25C, ASB11, SGCA, ASB16, TRIM72, KLHL33, RBM24, KRT75, CNN1, CTNNA3,
MYLK4, CRHR2, TPM1, CRCT1, ADCY2, NNAT, LBX1, TRIM54, MSMP, ANK1, WFDC1, SPTB, SBK2, CASR, ATP2A1, PKP2, PYGM, ANO5, BTN1A1, SYPL2, MUSK, VSTM5, PRSS53, FBXO40, GLRA1,
IVL, ASB12, C2CD4D, SLC8A3, SERPINB5, FRMD7, USP13, PPP1R27, KRT14, SLC27A5, PERP, TNNC2, NEK11, TRIM63, SERINC2, KRT15, ETV4, MYOM2, HHATL, MPZ, BPIFA1, TMEM117, STAC, LRRC14B, UGT2A2,
MUC15, MYOM1, LYPD5, FLNC, SPATC1L, SPTA1, FGG, DSP, TMOD1, BCO1, DUSP13B, SMCO3, DPYSL5, PGAM2, MYH4, OVOL1, POPDC1, KRT77, FXYD3, ENPP6, STAC3, ATP13A5, SELP, LDB3, UNC79,
MYOT, TNNI2, SLC4A1, RBFOX1, CKM, TMEM38A, FA2H, HAS1, MLIP, ABHD16B, VGLL2, PDZD7, KRT84, WNT7B, ARFGEF3, FGFBP1, KCNA1, CERS1, RTN2, MFSD6L, TSPAN8, GNG4, CACNG1, CAP2, TRDN,
ADRB3, HCN4, SERPINB2, ACTN3, OBP2A, FBXO16, CYP46A1, RASGEF1C, ATP1A4, PKP1, JPH1, MAGEB18, GRHL2, WFDC3, ASB5
